Organism: Homo sapiens
Source: Enrichr library LINCS L1000 Chem Pert
Set type: genes differentially expressed after treatment with a drug or compound
Resource: https://clue.io/

Up-regulated or higher (68):
AAGAB, ATP8A1, CPA2, MNAT1, GTSE1, ATP6V0C, EIF1AX, ERG28, RRP8, ATP5PD, CBLL1, ADH5, MAIP1, GREM2, SGF29, GABRP, CDKN2D, CYP2W1, HIP1R, CPA1, CCKAR, B9D2, ULK2, APOBEC3B, C1orf54,
ECD, GREM1, ARPP19, ATN1, LOXL1, COX7C, DCAF7, SNCA, APOBEC3A, EPOR, BAIAP2, PTGDR, AKT1, EGFR, ERG, GTF2E2, GYG2, CRBN, CASP6, AP3S2, CDC14A, BTK, XBP1, CREBBP, HSD17B11,
CHRNA9, PPARG, ELAC2, GYS1, ADCY2, UTP25, GRID2, TANC2, DNAJC6, CD55, FN1, STXBP2, REX1BD, TALDO1, HEMK1, APRT, H4C4, DCLK1

Down-regulated or lower (25):
ACLY, BNIP3, CCL22, CDC25A, CNOT4, DSP, FOS, GLO1, HMBS, HSPG2, IKBKE, IMPDH1, ITGB4, MAGI1, MCUR1, MLN, MYC, NOP14-AS1, NPAS2, NTRK2, OXCT1, P4HA2, PRAMEF12, TAF6, TP53BP1

Gene set: CPC013 VCAP 24H-BRD-K19166598-10.0
